Set: ME-31-RM40_10uM (part 1 of 2)
Species: Homo sapiens
Database: Harmonizome dataset NIBR DRUG-seq U2OS MoA Box Gene Expression Profiles
Description: Dose=10uM, (E)-3-[4-[(2-carbazol-9-ylethylamino)methyl]phenyl]-N-hydroxyprop-2-enamide, Histone Deacetylase (HDAC) Inhibitors targeting HDAC9, HDAC5, HDAC7, HDAC8, HDAC11, HDAC10 (Novartis, 11058122)
Link: https://pubchem.ncbi.nlm.nih.gov/compound/11058122
Set type: drug perturbation
Association: gene-drug perturbation associations by differential expression of gene following drug perturbation
Measurement: gene expression by RNA-seq

Increased expression (1404):
RPL28, EEF1D, RPS5, IRGM, PHLDA2, RPS18, LOC112694756, PLK5, ISG15, RPL18A, CYP4F2, UNCX, RPL8, RPS15, PLIN5, RPL37, DISP3, HBA2, RPL36, RPL35, MMP10, MT3, RPL18, RNF138, RPS19,
RPLP2, UBA52, RPL29, STMN4, BAIAP2, RPS10, NOSIP, DLL4, AVPI1, HBA1, MT1X, GPX4, HRH3, RPS2, EGR4, CHGA, MRPL13, CKB, ASL, RPS9, DCXR, RPL19, CARHSP1, PLK3, RPL38,
SMPD3, POLR2L, HDAC5, ARID5A, KRTAP19-5, EGFL7, C19orf81, ATG101, ATP6V0B, RPS27, BEST4, DYNLL2, ZNHIT1, ATG4B, CCS, RPLP1, ELOF1, IZUMO4, SERTAD1, BLVRB, IER3, GOLGA7B, PCSK1N, CSRP1, NEFH,
TPO, RET, CCDC85B, ASMTL, GAST, PMEL, CAMKV, C11orf96, MRPL55, GAPDH, ATP1B2, MSRB1, GSTT2, GAL3ST1, ARFGAP1, MICA, UPP1, PLA2G15, PRPH2, NDRG1, NFKBIE, MMP1, HLA-DMB, THEM6, NDUFV1,
GADD45B, SHD, PEX16, ATP5F1D, A1BG, HES6, RPL15, ARC, PNPLA2, CIB1, HS3ST6, PAEP, SPEF1, CRLF1, OAZ1, GCAT, ACOT7, RACK1, RGS16, METRNL, PMM1, RPL4, ATOX1, TMEM205, TIMP1,
RPL13A, TUBB2B, CYP1A1, PIM3, ATG2A, TRIM9, EHD1, RPL37A, GRN, TUSC2, HPCAL1, RSL24D1, DUSP2, EPHB3, CHLSN, CALY, CHST8, ZNRD2, FOSB, SIRT7, IFI30, UBL7, VDAC2, RRAD, BRMS1L,
FAHD2B, NXF1, SIGIRR, RPS28, TGFB1, RPS16, RPL23, HMOX2, GPAA1, SLC25A4, AAK1, TIMP2, PGF, AAMDC, SQSTM1, MYOD1, CBX4, SLC66A2, FAU, PLCD1, RNASEH2A, SLC18A3, ARL4D, BIK, TNFSF9,
MVD, TTC9B, DRD2, SMIM29, GCGR, FGFR1, RPUSD1, ALDOC, SPRR2A, CHPF, LPIN1, NR4A1, DNAI1, EIF3L, SNX8, RPL3, RHPN1, SCRT1, KHK, GABRD, RPS21, PRR20G, GNB1L, RPL9, P4HB,
LRWD1, CGREF1, AMDHD2, TMPRSS9, NOP53, RPL26, PFDN5, IER2, CADM2, ACAA1, KRT17, MAP2K3, SF3B5, PIKFYVE, FTCD, CRISPLD2, MICALL2, RPS3, RNF24, SLC2A3, RPS24, SLC52A2, SSR4, LRPAP1, SCO2,
GDF11, FAM162A, GM2A, KATNB1, SLC25A21, TFIP11, ESS2, MAPK8IP2, SNAI3, COX6A1, RAB3A, NPPC, FLNC, SMARCD2, COPE, ALAS1, KIF19, CSF3, AREG, GSTP1, CREB3L4, MT1E, EMILIN2, PHOSPHO1, DUSP18,
ANTKMT, TPRN, APEH, HAP1, YPEL4, PRADC1, TMC8, HOOK2, SBSN, DNAJB1, PI4K2A, MAPT, SLC26A6, EXOSC4, RALY, CEP131, PHKG2, HLA-DMA, MTSS1, RAB24, ABTB1, RPL27, ASB6, SCAND1, BIRC3,
RGS3, MDH2, ADCK5, NEURL3, CHST12, PTGS1, RPL10A, FSTL4, ARL14, BOP1, ENO2, EDF1, SOWAHC, CRTAC1, SOX8, TENT5B, COQ8A, PCYT2, TACC1, BRAT1, TUBB2A, TMEM198, SPTAN1, STC1, EIF4A3,
PLEKHO2, PFKFB4, TPT1, RPL41, MC5R, MOB2, PPP1R12C, PYCR3, FAM234A, HID1, RPL36AL, ANKRD37, CYSRT1, SNAPC4, SLC2A14, SDC4, MIGA2, RPS25, FOS, EGR2, PLEKHF1, NATD1, RPL35A, INKA1, CEP19,
VIPR1, IL11RA, PLXNA3, LMBR1, KCNQ2, SPSB3, PTPN1, HS6ST1, AK1, KLF2, EIF3K, RPS17, MSX1, MAFF, MAP1LC3B, SIRAL2, SNAP29, PLEC, ZNF707, TRPT1, TUBA4A, UBALD2, PPY, TTYH2, TYRO3,
ZCCHC17, LRRC23, SIRT2, TENT5C, TPSB2, ZNF324, REEP6, DRC9, RND1, COL26A1, PRKCG, KRTAP3-1, RPA3, COX4I1, DPYSL4, SLC17A7, RPS11, EPHA8, USP20, RPL31, GATA4, HILPDA, TECR, RPS4X, LRRC38,
FAM229B, BNIP3, DOK4, ACOX2, TCN2, RIMKLA, SLC25A19, SEMA6C, LCMT1, SGSM1, AFTPH, SOD2, C11orf24, PER1, ACSS2, PRMT2IP, KIFC2, ALDH3A2, ARRDC1, LRRC46, TMEM145, NPTX2, ZNF581, IFT22, LGALS7B,
CRYM, NPDC1, SELENOO, WSB1, ITPKA, MTMR14, INPP5K, CCND3, TRAPPC6A, PDCD11, NAGK, CDC37, OLFM1, ISG20, PPP1R16A, JMJD6, TXNDC17, SLC39A3, CYBC1, LMF2, SWI5, CDK5RAP1, IER5L, UBXN1, KLC3,
LRRFIP1, PARP16, BAIAP3, CYTH4, FLNB, C1orf50, PAG1, MFSD12, THAP7, IPO13, SYP, DSE, BAMBI, JMJD4, ACAP1, CYB5R1, MRPL41, CDKN1C, IFI6, ATP6V0D1, N4BP3, YKT6, IRF1, SNAI1, PTGES,
PHETA1, ZMYND19, ELOB, NSMF, TEAD4, MAP1LC3B2, RPL12, FAM89B, SELENOM, DHCR7, SURF2, B3GAT3, TSTD1, SDF2L1, NANS, SLC2A11, SNN, CD82, ZKSCAN5, SLC30A3, TMC6, RELT, SULT1A4, MPV17L2, SPATA2L,
PTH2, GCNA, ACTN2, ACYP2, TMEM52, SLC16A3, C22orf23, NPRL2, ZDHHC24, QSOX1, MXD4, NTMT1, MYLIP, RPL3L, DHDH, C1QL1, SLC38A10, WSCD1, FRG2, WDR54, UBE2L6, PMPCA, ZNF280A, CLBA1, GUK1,
MAST4, TPRG1L, ATF3, IL11, SYT5, GCH1, CDKN2D, HAGH, SLC12A9, TMEM41B, CCDC134, SMPD1, CAPN5, IDH2, TOMM20, GRIK5, PTPRH, PABPC1L, MAFK, GFOD1, NKD1, APBB3, HTR3A, NBEAL1, RRP9,
POLR1D, COL6A1, EIF1AD, NUDT22, GDAP1L1, FOXO1, GALK1, SLC25A25, CCNL2, MAPK8IP1, RPS13, TMSB10, SBF1, ZNF90, FBL, PPP2R5B, MYO1F, EPAS1, DDIT3, MAP1S, SNCB, SUPT5H, RAET1G, PGP, CXXC1,
EEF1G, MVK, ITGAX, ZFYVE27, BRI3BP, GOLT1A, SDHAF1, ETFB, GCDH, TOM1L2, ALKBH5, TCF15, MEGF6, RPS26, HES7, SOX4, CLDN6, PCID2, ELF3, AGPAT2, PCSK4, RECQL4, YPEL3, SERF2, IGSF8,
P3H1, ROPN1L, SMOX, ABCA7, SACK1G, ENKD1, DNHD1, SLCO4A1, SLC27A5, TMEM177, FGFR3, PIP4P1, VAMP1, DPCD, DGCR6L, NAA38, C1QL2, SPHK1, MICOS13, FAAP100, UROD, TK1, FDXR, SPPL2A, POLM,
C19orf73, SERTAD2, NGFR, BAK1, DGAT1, RNASET2, CHTF18, CABIN1, IRF8, GPS2, LTB4R, UBAP2, NFKB2, CCN2, MAST2, CSRNP1, SIKE1, TRAIP, EGR1, TTLL3, ERCC2, ZNF669, CARD19, ZMYND10, IL23A,
PROX1, DCTN3, SSTR2, FAHD2A, RTL5, ELOVL4, EMC3, NAT8, ENGASE, DGAT2, KDM4B, RPS15A, ANKZF1, POMGNT2, ARID3B, TEDC2, RECQL5, TANGO2, SPANXN3, PPM1J, RHOV, RPUSD2, FARP2, TOP3B, CLTB,
EPHB6, TRIB1, TNFAIP3, KCTD11, WDR25, LYPD3, RPL7A, APLP2, CALN1, ARG2, ACADVL, HMOX1, UNC45A, CRB3, POLE, TMCC2, UBL5, CA2, PPP1R35, SREBF1, TBL3, ULK1, EDA, HLA-A, POLR3H,
UNC119, SMAP2, ZNF296, ADM, ALAD, COX5A, RNASEH2C, AMPD2, MIIP, PKD1, KCNAB2, CTNS, NAT16, EFNA3, TSEN54, TINCR, GBA2, TKT, SMYD3, ZFP36, CCDC28B, SUSD2, RAP1GAP, TMEM255B, ZDHHC11B,
ZKSCAN1, FAM43A, LRATD1, SUPT6H, CD40, MAST3, DEDD2, SLC25A39, STARD4, ARHGAP9, INF2, METRN, MRPL10, AFMID, HBEGF, NSDHL, ACHE, TBCC, SNRNP25, MED29, TPPP, WRAP53, RNF181, MLEC, SPATA12,
CCDC184, MAFA, RDH12, SLC25A28, PDZD7, LSR, ZFYVE1, ABAT, RFPL4AL1, TJP3, NOP2, LGALS3, TSPYL2, CLCNKA, SAPCD2, CLEC11A, SORBS1, DAGLB, SLC25A29, ZC3H12A, RNF25, RPL27A, HIF1AN, PIGH, DPF1,
ACADS, KLHL21, VPS18, RPL14, VASN, RAPGEF3, ZNF316, ADAMTS17, SPNS2, ZER1, GAL3ST4, FAM177A1, ZNF10, ZBTB48, RUVBL2, RBM38, ERBB3, RPL32, SEPTIN4, GOLGB1, PPP1R1A, NTRK1, TOLLIP, SLAMF9, OLIG2,
MROH6, CIAO2B, OSBPL2, PLEKHB2, GPANK1, TMEM259, RBBP6, CNTFR, SMIM1, NDUFV3, RHOF, COL6A2, ADRB2, GGA1, NR0B1, ID2, RUNDC3A, FANCA, SLC9A1, POLR2H, TMEM41A, DAPK3, COLEC11, HOXA5, NOMO2,
ESRP1, ARMC7, SAP18, PPP1R3C, YIF1A, POU2F2, FASN, MANF, ODF2, FCHO1, PSME2, CEP89, SYVN1, CHMP1B, HMGXB3, NDUFA2, SPATA33, ALKBH7, KCNF1, DENND2C, MCRIP2, BPGM, CDH15, PCDH8, RAB40C,
TSC2, HELZ2, NRIP3, STK17A, SLCO5A1, BRINP1, RELL2, GNG7, RHEBL1, CLIC3, RAB40B, ABCB1, KRI1, WDR55, PHLDB3, CCN5, PARD6A, SYN1, TMEM141, ETV5, TESK2, TCEAL7, CTSH, CTSV, NGEF,
INTS1, RTN4R, CHI3L1, PDCD1, NAA10, ARHGAP27, NUP93, ANKRD13D, SLC45A4, VAX2, OPLAH, PSMB9, STX1A, MED26, FLAD1, ANGPTL4, SRXN1, ELOVL5, ZSWIM8, FKBPL, TMEM121, UBE2O, RASA4B, KHDC1L, CLCN7,
WIPI2, MINDY2, VWA5B2, PAOX, MT2A, AGFG2, GOLGA8A, RBP5, MORN2, SLC38A12, CYTH1, TULP3, SLC10A3, ING1, BHLHE40, PTRH1, LRRC26, DUSP5, CBFA2T2, PLEKHM1, SEMA4F, PI3, ADPRHL1, ABCG1, PLAUR,
E2F3, TAOK3, NIT1, DACT3, MAML3, CHST10, STAT3, KIF13B, BUD23, MAN2B1, BRICD5, ROGDI, BORCS5, CCDC32, LRFN3, OGDHL, PLEKHG4B, KLHL25, FLYWCH1, KCTD5, PRR5-ARHGAP8, SCN3B, POFUT2, CBR1, EIF3G,
TRAF4, AIF1L, SLC26A11, GYS1, FAM222A, DNAH17, LIN37, TAF1C, BMP2, C2CD2L, MRPL40, NCOA1, MRPL36, SHPK, LYSMD4, DCDC2C, NEURL1, MAP3K14, SLC38A1, CEP83, ITGA7, ISL2, ZNF69, WIPF2, SQLE,
PGM2L1, TENT5A, DMAP1, SLC2A6, MAP3K3, CD83, MAN1C1, TAC4, CYP2S1, ASGR1, FRG2B, ERN1, TAF10, CNNM4, BBC3, FBH1, SPIRE2, NCAM1, SLC9A5, RNF145, UFSP1, RASL10A, CIAO1, GPR153, MOAP1,
TOR1B, SHF, EIF4EBP2, WWOX, CRELD2, MAP3K13, MFGE8, ABCA3, FBXO31, CHAC1, HERC3, ZXDC, RELB, LMTK1, UNC5B, CPTP, MAPK8IP3, LDHA, CTNNBL1, PRKAR2A, AURKC, JARID2, CYP4F3, DHRS13, ACADSB,
INSIG2, NFIL3, RPS8, SPATC1L, PPP1R14C, MAL2, BOLA2B, PLLP, GPX3, TMEM151A, LPCAT3, SH2D3C, XAGE1A, SLC23A1, ARHGAP26, PGK1, PIMREG, IMPDH2, GPR3, ATAD3A, EEPD1, CRK, RPL10L, SLC22A17, CHCHD7,
MAX, DNAJC12, KBTBD6, ACTC1, HLA-G, INO80B, PBXIP1, MADD, ZCCHC14, HOXB13, LGMN, MCOLN1, ZFPM1, STARD3, RAMACL, COL18A1, SARM1, RTL10, MMP15, ARID3A, SAT2, IRF3, TESC, CTU2, HOXD1,
IRAK2, COL5A3, CLTCL1, TESK1, BCL6, HMGCS1, DNAAF2, RORA, MECR, TMEM63C, MMP9, POLL, STAT2, LY6E, AKAP13, HCN3, SELENOS, NR4A2, UBE2S, TEPSIN, CACNA1G, PLEKHH3, VGF, ARSA, VAT1,
SMIM14, PLEKHH2, TBC1D24, NOL6, PRKD2, AUP1, KCNJ11, BSG, CRYBB3, PPP1R13B, ARHGAP45, REEP2, GALR2, WIPF3, TCEA3, UQCRC1, CFAP20, RASD2, ZBTB43, VPS16, CHID1, RPL36A-HNRNPH2, RGL2, CISH, FRMD8,
PTX3, SYNE4, ADAM11, FRY, NFATC1, TMEM86A, GAS7, TM2D2, PITHD1, TXNIP, MYL12A, NDRG4, RIC3, NPIPA2, MYO9B, ETFBKMT, RFPL4A, AP5Z1, ICAM3, PINLYP, RPTOR, FZD4, DUSP9, ZNF622, IDH3A,
SLC7A6OS, DCUN1D2, HSDL1, SLC1A6, LRRC8E, EXOC8, SYT7, SLC25A44, ZFP41, SENP2, SMTN, ZFP36L2, KIAA2013, MFSD11, DEF8, OCEL1, TGFA, MYBL1, PIGQ, DLL3, TRIM3, CHGB, TXNL4B, NKIRAS1, NUDT16,
AARD, ADAP1, HSPA1B, CAPRIN2, STK24, RGS4, HPCAL4, BAG1, RGS9BP, MLXIP, UBALD1, TMOD1, BCAS3, PCYOX1, CGNL1, EXT1, COXFA4L3, DGKQ, BSDC1, GSTM3, SORT1, FAM117A, DCAF11, METTL26, FN3KRP,
CAMSAP3, EGLN3, PRRT3, WDR47, TCEAL2, OASL, SLC4A11, TUT1, SESN2, LTBP4, GLI4, TNFRSF10B, SGK1, PAPLN, GSDMB, KLF9, SEZ6L2, VWA5A, ENDOG, CLSTN1, CDK5R2, TMEM256, TMEM208, NCOA3, HIVEP3,
NUCB1, GTF3C5, CALCOCO2, IFT140, SLC8B1, CACTIN, SLX1B, GPRIN1, KCNN1, IFI27L1, PELI3, ARHGEF26, BTAF1, SHB, ACAD10, IL34, SLC4A5, ONECUT2, MRNIP, SLC39A4, STAP2, SLC25A42, NCKAP5L, CARMIL2, CAMK2N2,
RIMS4, CFAP46, DDX24, FSD1, SLC30A2, ANG, RNF123, INTS4, ARHGAP4, MED9, CHKA, ADAM17, TYK2, KIF26A, ANKRD1, EHBP1L1, DEFB103B, E4F1, MAPKBP1, SMOC1, AHRR, CAPN10, PTGES3L-AARSD1, JUP, VPS13A,
MMP17, GALNT8, WDR19, CLASRP, SH3D19, ABHD17A, ETNK2, LZTS1, SLIRP, EME2, PSMA5, CREG1, DOCK4, FGFRL1, GDI1, TBC1D13, PODXL, GALNT18, ISM2, KIAA0513, SEMA4G, CHST2, NPHP3, PPARD, ADAMTS15,
CDPF1, MYCT1, LYST, FBXL18, SDE2, ACTR5, SH2B2, INPP5J, DUSP7, POLR2J3, GTPBP3, USP28, TRAFD1, BCKDK, SLC25A14, SAMD4B, CRYGS, SCGB1D1, SCN5A, FZD9, ZNF440, PODXL2, ATP13A2, PDF, RPL7,
CLCN2, GRPEL1, PLXNA1, RPL11, NPC1, NKIRAS2, MYORG, SPAG9, FBXL14, FAM174A, CCDC24, IL1RAP, RNF149, WNT2B, RFNG, ZNF526, ZFAND2A, FBXO42, ZNF687, ZNF28, NR4A3, PPP1R3B, VDR, TSPAN9, ERRFI1,
DENND10, CSRNP2, MICAL1, RITA1, TRAPPC9, SEC11C, ANKRD42, LHX5, FBXO32, CALCOCO1, PUS3, COX14, TIGD3, ARHGEF37, MTHFR, SCLY, CHCHD6, IFT20, BACH2, COLQ, ACBD7, PIK3IP1, TUBGCP6, ZFP90, SCN1B,
ZNF502, TBC1D16, BCS1L, VRK3, CD55, PQBP1, SLC6A8, CCNQ, SLC27A4, BBS7, PPFIA3, GPC2, SEMA3G, SLC27A1, BEX5, DHRS3, PDRG1, PPP1R15A, ADAT1, NAPSA, FAM43B, GRHL1, PBX4, MT1F, PSEN1,
EDC3, RTN2, RPAIN, AARSD1, TOX4, FAM78A, MSANTD3-TMEFF1, NISCH, SLPI, ADARB1, SCYL1, RPS29, GDE1, RALGAPA2, COX6B1, CCNO, HCST, FERMT3, SYNJ2, CLPTM1, PRCD, SLC35C1, PAIP2B, D2HGDH, DNAJC27,
MOGAT1, OSBPL6, ATP6V0E2, ARMC12

Decreased expression (2469):
TRIP6, SERPINH1, TUBB, HSPB1, DTYMK, HDGF, TMSB4X, AP1M2, NNMT, CDK4, GNAS, TPM1, KRT81, CRYAB, HRNR, CSDE1, SMARCB1, LSM7, PTMA, PCLO, RAB34, FHL2, HNRNPC, PFN1, CENPM,
TYMS, CMTM3, TUBA1B, NDUFAF8, AXL, TAGLN, JTB, XRCC6, STMN1, TXNRD2, S100A10, GNB1, HSP90AB1, SNX17, LOXL1, KRT80, BRK1, TFDP1, MTCH1, BIRC5, ANP32B, YBX3, ANXA2, FSTL1, MDK,
MFAP2, RANBP1, S100A2, CD151, PEF1, MAGED1, RBM3, ANXA1, RAB1B, FIS1, ITGB5, CAPN2, COMMD7, PSMB5, RBP1, PCBD1, SZRD1, PDLIM1, CCDC9B, COX8A, EIF6, URGCP-MRPS24, SNRPC, MYEOV, SRMS,
SUMO2, KRT75, PPP1R14B, DDX54, SPG21, CAV1, FUCA2, CKAP4, SPARC, SHISA5, RHOA, SYNPO, SEPHS1, HNRNPD, PFDN1, TRIM16, ILF3, HNRNPUL1, UBTF, ADI1, IRAK1, COMT, ID1, TSPO, LOXL4,
NPM1, TCF25, VPS72, MAGED2, VIM, MRPS18B, CCNI, MEPCE, CCND2, CCDC80, NF2, ELAVL1, BABAM1, HAPLN1, PARVA, ZNF580, UBE2C, SRI, TXNDC5, NME4, SSRP1, POTEF, NUPR1, MTHFD1L, PXMP2,
BABAM2, UBE2E3, USP22, BAX, ANAPC16, MMP2, MMP24, PMF1-BGLAP, PGM1, CTDNEP1, CDC42, LARP6, AP1S1, ATN1, ERH, MORF4L1, DHRS2, ACTG1, MICALL1, YDJC, USP5, RHOBTB3, ANAPC15, RCN1, FKBP9,
PDLIM7, PHF19, CCND1, COTL1, DNPH1, KCNMA1, RAD23A, TGFB1I1, SMYD2, PHLDA3, TUBB6, SCARA3, RAN, HIGD2A, TPX2, YBX1, VOPP1, CRTAP, HDDC2, PPP4C, SRSF3, C1orf198, TUBA1C, HDAC7, NT5C,
EMP3, WDR18, HSPBP1, ACTN1, REPIN1, STRN4, TPGS2, PSMD8, RPN1, CSE1L, FTL, LSM4, PDLIM2, TAGLN2, COPZ1, YWHAE, RAB43, LRRC41, CCDC102A, TEAD2, MCRS1, MARVELD1, CHRAC1, DCTN2, WDR1,
MARCKSL1, GTF3C6, UBE2D3, RAB32, MBOAT7, NUCKS1, RPS27L, FJX1, C1orf53, TNFRSF1A, NEK6, TMA7, KRT10, STOML2, ALDH3B1, UBE2L3, HNRNPK, KDELR1, MRPL30, PCBP1, MRPL9, UQCC2, NEDD8, SMARCD1, PEA15,
GNG5, SHMT2, SMG9, TMED1, COL1A1, CNN3, DNAJC8, CTSC, RCC1, BAG2, STK25, UQCR10, PDIA6, BEST1, BUB1B, TMED10, NME6, COMMD4, MSANTD3, C1orf122, RRP36, CCT3, ID3, LAPTM4B, S100A11,
MRPS7, KTN1, CALB2, HNRNPAB, BOD1, CNDP2, ANXA8L1, NELFCD, GABARAP, HCFC1, MRFAP1, SNRPB, AP2M1, KCNN4, PRAME, PYCR1, SDC1, ADD1, GTF3A, GPX8, TLN1, MYH9, RNF103-CHMP3, RBFOX2, HCFC1R1,
CHCHD5, CZIB, SYDE1, TLE5, MCM5, NFYC, YWHAQ, CCT7, PSMC3, PTOV1, ARF5, EDN2, PPP1CA, VAPA, TNNT1, CLPTM1L, ANP32A, USF2, ANXA10, ARPC1B, EMC10, PIANP, CISD2, AMIGO2, BEX3,
NBDY, EIF4EBP1, SMYD5, LYPD1, NSD2, TOE1, U2AF2, HNRNPM, DBN1, KEAP1, CBX3, SVBP, MAPK1IP1L, SMARCA4, CMBL, TGFBI, MSL3, ITGAE, PLEKHJ1, TOMM22, SCRN1, EIF4G2, CAVIN1, CKS1B, SLC33A2,
TRIOBP, MYL6, TAF9, COL4A2, SFPQ, HINT1, SNRPG, PDCD5, PRKDC, CDK6, RBM14-RBM4, NPRL3, CALD1, RAB15, UNC13D, MAF1, GXYLT2, THOC6, RNF7, LYRM4, PACSIN3, MID1IP1, XPO1, APEX1, LTAP1,
THY1, NUP62, DPEP3, UBE2Z, SPATS2L, ZCCHC3, SPATS2, DHRS4, SAFB, PSMC5, QPRT, ADNP, DNAJC9, TMED4, LARP1, LIMK2, SUN3, FLII, MAGEA8, FRMD6, MISP, NDUFS3, ARFGEF2, PCBP2, VPS28,
EWSR1, TSPAN4, GSDMD, TBC1D5, CDK2AP1, IFRD2, PRC1, HAX1, KLK6, TPM4, ITPA, RNASE12, BACE2, NCOR2, COA6, SIRPA, MFSD2B, AP2B1, KCTD15, HNRNPU, TIMM13, IL18, PSMA1, ARF1, PTMS,
RNASE3, MAGEA3, KNSTRN, IGFBP5, SPRYD4, CUEDC1, OCIAD2, RNPS1, JPT2, SERTAD4, AK5, APH1A, UBE2V1, CC2D2A, TNNT2, HNRNPA2B1, NOL12, PTBP1, PSMB6, IFITM3, CDCA4, LAYN, MRPL14, NONO, MYL12B,
TSPAN6, MAZ, ERG28, CUEDC2, LRRC37B, ST13, HNRNPA1, ARPC4-TTLL3, EIF5AL1, DPYSL3, PRDX3, MTA3, CNPY3, DDX17, SSU72, METTL9, CBX5, SELENOH, ANXA11, HDGFL3, SF3B3, DCBLD2, TACC3, TAPBP, MICOS10,
SLC6A9, SMIM10L1, AKR1B1, TRIR, ZMYM3, LAMA5, ECH1, HMGB2, DNAJC5, TGM1, PCIF1, PRELID1, CFH, FTH1, IGF1R, CAPZA1, RAB8A, TRAF7, RBX1, FKBP1A, SRP14, LMAN2, KXD1, RNF5, ZXDB,
LMNB2, TM9SF4, RHNO1, PTGES2, CCT5, MRPS34, QKI, UFC1, MTHFD1, TOP2A, PTPRA, MED16, MCM7, SDC2, NUDT15, TXNRD1, FECH, KPNB1, MAGEA4, MIEN1, MRGBP, MFAP5, RUVBL1, DCTN6, ZNF428,
TUBGCP3, DUT, HOMER3, PTPRF, NAP1L1, ZNF219, AHNAK, PHPT1, MAGEA1, COPS6, MELK, MRPL34, CPNE2, DYSF, FAM168B, TMED9, DGUOK, C5orf46, VCP, BCL2L1, SERPINB6, SDR39U1, CLIC1, CALM2, DNPEP,
CHCHD2, TRIM58, ACTR1A, CENPF, MTHFD2, CBX1, SRSF9, LRP10, DEK, UQCR11, RBM10, ARHGEF40, CHCHD1, BANF1, MDFIC, REXO2, CEBPG, AKT3, PKIG, CYTL1, DYNLL1, HSPE1, AHNAK2, TSR2, NHP2
